Over-Expression Hlf Dentate Gyrus GSE140046 1
Mus musculus, Enrichr library RNAseq Automatic GEO Signatures Mouse

Study: GSE140046
Set type: genes differentially expressed between conditions of a GEO RNA-seq study

Up-regulated or higher (250):
4932414N04Rik, Abcc9, AC182748.2, Acer2, Adamts20, Adamts1, Adcyap1r1, Adtrp, AI854703, Aifm3, Aloxe3, Ammecr1l, Ap3s2, Arid5b, Aspn, Atg13, Atn1, Bcl3, Blnk, Bnip5, C1ql3, C2cd4a, Cabp4, Cachd1, Cacng5,
Camk1g, Carmil1, Casc3, Cbx7, Ccdc28a, Ccdc6, Ccdc74a, Ccng1, Ccnk, Cd200, Cd274, Cd44, Cdkn1a, Cers4, Cpm, Cpox, Crispld1, Crtc2, Csf1, Ctnnd1, Dcaf6, Deup1, Dnajc21, Dpf2, Dram1,
E2f4, Eda2r, Efr3a, Eif4ebp2, Elmod1, Hlf, Fam193b, Fas, Fbxw16, Fgd6, Fgf7, Fgl2, Foxo1, Frem3, Gabra2, Galnt15, Gata2, Gfra2, Gjb6, Gm10563, Gm13339, Gm16523, Gm2606, Gm28819, Gm44578,
Gm4491, Gm4707, Gm5108, Gm9881, Gnaq, Gng3, Gpr12, Gpr155, Grb14, Grem1, Grin3a, Gstm7, H2-K2, H2-Q5, Hbegf, Hccs, Hrk, Htr1a, Htr1f, Htr2a, Ids, Ifit3b, Igfbp5, Il6ra, Ilk,
Insrr, Irf2, Irs2, Kbtbd6, Kctd6, Klhdc7b, Lamp5, Ldhd, Lonrf1, Lonrf3, Ly6a, Ly6c1, Ly6e, Map9, Mettl25b, Mgat5b, Mlxipl, Mpc2, Mrgpre, Mrtfa, mt-Co2, mt-Nd3, mt-Nd4, Myh8, Myo1c,
Myo1h, Mzt1, N4bp1, Napepld, Nbeal2, Neurod1, Nfia, Nfkbiz, Nlrc5, Myc, Npc1, Nr1i3, Ntan1, Nuak1, Nxf1, Osmr, P2rx5, P2ry1, Pabpn1, Pam, Parp14, Paxip1, Pde6h, Pdlim1, Peli2,
Phf1, Pianp, Pid1, Pik3r6, Plod2, Plscr4, Pot1b, Ppm1h, Ppp1r2, Prcp, Prr16, Ptcra, Pter, Ptpdc1, Pxk, R3hdm1, Rab10, Rab33a, Rasd2, Rgs19, Rhob, Rnf144b, Rnf167, Rps12-ps3, Rps6kb2,
Rsad2, Rubcn, Runx1, S1pr2, Samhd1, Sass6, Scaf4, Scg2, Scgn, Scnn1a, Scrg1, Senp8, Serpinb8, Sertad2, Sh2b3, Sh2d5, Sh3bp2, Shfl, Shroom2, Slc13a5, Slc16a10, Slc41a1, Slc50a1, Slc6a5, Slc6a8,
Slc7a4, Snx22, Sox17, Spata1, Spidr, Spred1, Srarp, Srgn, Stard5, Stat3, Supt20, Tagln2, Tdo2, Teddm2, Tfap2a, Tfcp2l1, Tle4, Tmed7, Tmem119, Tmem129, Tmem216, Tmem243, Tmem255a, Tmem65, Tpd52,
Treml2, Trim30a, Trp53inp1, Trpa1, Tspan12, Ttc17, Txndc12, Upp1, Uri1, Usp18, Vamp7, Vax2, Vegfd, Veph1, Vmac, Vmp1, Vxn, Wipf2, Wsb1, Zcchc24, Zfp366, Zfp473, Zfp862-ps, Znrf1, Zscan22

Down-regulated or lower (250):
1110002E22Rik, 1810010H24Rik, 1810049J17Rik, 5730507C01Rik, Aarsd1, Abt1, Ackr1, Acot3, Acot4, Acot9, Actrt3, Acvr1c, Ankrd34a, Ano8, Anxa6, Arl6ip5, Armcx4, Arr3, Atp4a, Atp5me, Atp6v1h, Atrnl1, Auts2, Bex2, Bok,
Btbd17, C1ql2, C1qtnf4, C1s2, Camk2b, Camkk2, Ccdc85b, Cct2, Cct5, Cd83, Cdc37, Cdc42se2, Cdon, Cela1, Cemip, Cenpf, Chaf1a, Cldn22, Clspn, Cox5a, Cox6b1, Cpne9, Csf2rb2, Cstf2t, Cthrc1,
Ctnnb1, Cwc27, Cygb, Cys1, Cysrt1, Dbh, Dclk3, Ddn, Denr, Dkk2, Dnajc7, Doc2b, Draxin, Edf1, Eif4a-ps4, Emx1, Ephb2, Erich5, Esco2, Fam163b, Fam3c, Fat4, Fbxl15, Fhl2, Foxo6,
Frat2, Fxyd7, Gabrd, Galnt18, Gins3, Glcci1, Gm10123, GM10849, Gm12918, Gm13123, Gm13835, Gm14584, Gm15542, Gm1818, Gm20662, Gm21168, Gm26920, Gm28437, Gm3002, Gm35549, Gnb5, Gprin1, Grsf1, Gsg1l, Gtf2f1,
Hbs1l, Hebp2, Hmgcs1, Hnrnpa1, Hspa12a, Iba57, Icam5, Igsf3, Ik, Il17rd, Inka2, Insig1, Iqgap2, Irf2bpl, Itpa, Jakmip1, Kbtbd11, Kcnf1, Kcng1, Kcnh4, Kcnn1, Kirrel3, Mafa, Krt10, Krt9,
Lct, Lin7b, Lingo2, Lmo1, Lratd1, Lrrc10b, Lrrc42, Map2k1, Marchf9, Mex3a, Mki67, Mndal, Morf4l2, Mpst, Mrpl43, Mrpl52, Mrps21, Mrps9, Msrb2, Mycn, Mylk3, Nanp, Nasp, Ncald, Ndufa13,
Ndufb8, Necab3, Nefm, Ngf, Nhlh1, Nim1k, Nmb, Nptxr, Nrgn, Nyx, Olfm1, Otulin, Pagr1a, Pcdh8, Pcdhga10, Pebp1, Pfkl, Pgbd5, Phax, Pla2g2f, Plk5, Pop7, Ppfia4, Psmb5, Ptpra,
Pxmp2, Rasl10a, Rcc1l, Rcl1, Rflnb, Rgs12, Rgs13, Rgs9bp, Rnf112, Rnf145, Rnf8, Robo3, Rph3a, Rpl11, Rpl14-ps1, Rpl17-ps9, Rpl27a, Rplp2, Rprm, Rprml, Rps23, Rragd, Rtn4r, Sart3, Sec14l2,
Selenok, Sema7a, Septin5, Sez6l, Sipa1l2, Slc30a3, Slc35f3, Slc39a6, Slc4a1ap, Slc68a2, Slc6a15, Slc8a2, Smarcal1, Smdt1, Snrpd1, Speer4b, Sstr3, Ssx2ip, Stk32c, Suclg1, Sugt1, Susd4, Sv2c, Synpr, Tanc1,
Tcp1, Tdrd12, Timm8a1, Tle1, Tmem132c, Tmem50a, Tnnt2, Top2a, Trarg1, Trmt112-ps2, Tspan17, Ttn, Ubash3b, Usp15, Utp3, Vcp, Vps37b, Wnt9b, Xlr3a, Yeats4, Zc3h15, Zfp407, Zfp422-ps, Zfp57, Zfp90
